Gene set: UB-165
Species: Homo sapiens
Database: Enrichr library LINCS L1000 Chem Pert Consensus Sigs
Set type: genes differentially expressed after treatment with a drug or compound
Resource: https://maayanlab.cloud/sigcom-lincs/#/Download

Up-regulated or higher (247):
A2M, ABCA1, ABLIM1, ACTC1, ADCY7, ADGRL3, ADPGK, AHNAK2, AIM2, AK1, AKAP7, AKR1B10, ALDH3A1, ALDH3A2, AMDHD2, AMOTL2, APEX1, AQP3, ASF1A, ASPM, ATP6V1D, BAG2, BCHE, C1QA, C1QB,
C1S, C3, CA12, CALML3, CALML5, CAMK1, CCDC86, CCL4, CCL5, CCNA2, CCT5, CD2, CD27, CD34, CD53, CD59, CD8A, CDC20, CDK1, CDS1, CENPE, CENPU, CKB, CLCA2, CLCA4,
CLCN3, CLTC, COPS7A, CRCT1, CRYAB, CST6, CST7, CWH43, CXCL10, CXCL11, CXCL13, CXCL9, CYP11A1, DES, DLGAP5, DNAJA3, DNAJC9, DSC3, DSG1, DSG3, DST, EMP1, ENO2, EZH2, FABP5,
FAM3C, FGF9, FGFBP1, GBP1, GCLC, GFAP, GJA1, GLO1, GNG12, GNLY, GPR18, GRIA2, GSAP, GSTA4, GSTT1, GTF2A2, GZMA, GZMB, GZMH, GZMK, HLA-B, HLA-DPA1, HLA-F, HOPX, HPGD,
ID3, ID4, IDO1, IFI27, IFITM3, IFNG, IGFBP4, IL18, IL2RB, IL32, IMPA2, IRF8, JCHAIN, KIF20A, KIF5B, KLK13, KRT1, KRT10, KRT13, KRT14, KRT15, KRT16, KRT17, KRT5, KRT6A,
KRT6B, LIMA1, LRIG1, LRRC40, LTB, LTF, LY6D, LYPD3, MALL, MAPK6, MB, MCM3, MCM6, MED24, MEX3D, MICAL3, MICU2, MKNK1, MTMR1, MUC4, MYBPC1, NEFH, NEK7, NELL2, NES,
NFATC3, NKG7, NMU, NOL11, NPTN, NT5DC2, NUSAP1, NXN, P2RY14, P3H2, PACSIN2, PBXIP1, PCLAF, PEA15, PGAM1, PHACTR2, PI3, PITX1, PKM, PKP1, PLBD1, PLCB3, PLEKHA5, PMF1, POLE2,
PPL, PRC1, PRF1, PRPF19, PSMD10, PTPRZ1, RAB38, RANBP1, RBP1, RHCG, RHOA, RHOBTB3, RND3, RNH1, RRP15, RXRA, S100A14, S100A2, S100A7, SCEL, SELENBP1, SELENOP, SERPINB2, SERPINB3, SERPINB4,
SERPINB5, SERPINE2, SFN, SGPL1, SLC1A3, SLC2A1, SLPI, SOSTDC1, SPINK5, SPRR1A, SPRR1B, SPRR2B, SRP72, SRSF1, STAP1, SULT2B1, TCF4, TGFBR2, TGFBR3, TGM1, TGM2, TLK2, TMEM126B, TMPRSS11E, TMPRSS2,
TNC, TNFSF10, TOP2A, TRIM16, TRIM37, TSPAN1, TSPAN12, TSPAN6, TTN, TUBB, TUBB2A, TUBB3, TUBB4B, TXNDC9, UBE3C, VAMP1, VSNL1, XCL1, ZNF185, ZNF22, ZNF750, ZWINT

Down-regulated or lower (246):
ILKAP, MMP3, RRS1, FTH1, HSPA1A, HDLBP, OAT, PRPS2, FKBP14, BCL2A1, CDK6, GPR137B, AGR2, STUB1, CXCL12, LAMP5, INSR, GPX4, ITGBL1, ASPN, FNBP1, BMP6, CHAC1, F2RL1, CSF3R,
PROM1, NMRK1, ANK3, CYCS, REG1A, GAS7, SPINT2, INHBA, RAP1GAP2, NTRK2, GSTM3, ZNF721, ADGRG2, IL13RA1, CLDN10, CRABP1, LPIN1, PIK3IP1, HIP1, ADIRF, ATP2B1, ARHGAP29, TAC1, CDH1, PELI2,
NID1, RNF128, LRRC15, RNF144A, PRSS3, PLXNC1, SPINT1, UCHL1, NPTX2, HMGA1, CPT1A, HTRA1, IL7R, APOLD1, ARHGEF40, G0S2, KRT19, CADM1, FBP1, CTNNB1, DLC1, PENK, MTFR1, IFI6, PDGFRL,
AKT3, ALB, PIR, AMPD2, PBX3, MGP, FAM117A, GLDC, NR2F6, PLLP, HSD17B2, TRIB3, NID2, COL5A2, OMD, SPINK1, FADS1, IFRD1, SAT1, DDIT3, LY75, ZBTB18, CILP, SGCE, GMDS,
NOSIP, MFAP3L, TMT1A, ABCC5, TREM1, COMP, ISYNA1, DPYSL2, FOSB, DKK3, GPX7, COL10A1, AEBP1, TWIST1, XPNPEP1, PELI1, VAT1, PABPC4, THEMIS2, ELANE, TSPYL5, DKK1, ROBO1, RFNG, RAPGEF5,
HOMER1, ZMYND8, COL14A1, BBX, HEY1, MAGEA3, ALCAM, SH3YL1, CRISPLD2, PNMA8A, TRPV2, TSC22D3, BST1, LYL1, DCN, SLC39A4, ERP44, MPO, CNOT9, ATP6V0B, FAM171A1, EBP, WIPI1, GCH1, ASAP2,
ATF3, UGT2B28, RRAGD, IGFBP5, ATIC, ANPEP, DHRS2, CEMIP, RPS6KA2, SLC7A7, IPO13, ZNF217, CHRNA3, THBS4, CYBA, ACAT2, HEXB, SLC67A1, RAB40B, DGKZ, BEX1, SCG2, RGS5, FKBP5, SFRP4,
STXBP2, TOB1, CYP1B1, CGGBP1, MICALL2, AHCY, CPE, SERINC3, SORL1, STEAP1, GNG11, BTG1, ZNF423, KLHL24, THBS2, PDE10A, PDE1A, STT3A, AREG, EPCAM, GMPS, COL11A1, ICAM2, LTBP1, AQP9,
TNFAIP6, GULP1, EIF3G, UMOD, LMO2, BGN, MGAM, FDFT1, ADD3, VCAN, PCSK1N, TSPAN8, GREM1, ENPP1, STC2, ACVR1, CACNA2D3, BEX4, UBR7, DPEP1, FCHO1, ALDOB, COL9A3, AZIN1, ASS1,
SPARC, SERPINA1, VNN1, DHCR24, IRAK3, PCDH9, AOC1, TNFRSF11B, CLMN, DDIT4, DACT1, PIPOX, CLEC11A, OLFML2B, PTDSS1, KLF2, COLEC11, HOXD1, KYNU, SCG5, LMCD1
